BRD-K95760042_2512-0754_HCC515_6.0_h_10.0_um
Homo sapiens, Harmonizome dataset LINCS L1000 CMAP Signatures of Differentially Expressed Genes for Small Molecules

Set type: small molecule perturbation
Association: gene-small molecule associations by differential expression of gene following small molecule perturbation
Measurement: gene expression by L1000 assay

Increased expression (76):
CYP2E1, POSTN, CXCL10, TBC1D31, MN1, THBS2, SOX17, FEZ1, COL5A2, CHST2, MAGEA3, C2CD2, CCND2, MDK, MFAP5, RIDA, TNNT1, FGFR3, HSD11B2, TPPP3, KLK5, MAGEA6, MNDA, FTH1, KCTD12,
PODXL, MT1M, SNAI2, 1060P11.3, CD99, EFEMP1, LGALS3, ZFPM2, TGIF1, KLF4, CLIC5, LSM6, PDZD2, CD93, TXNL4B, GMPR, NOS3, DMXL2, SFRP4, THY1, COL5A1, CYBRD1, GGH, NID2, CD36,
NQO1, MT1X, HRG, WT1, COL11A1, CFD, SERINC5, FGL2, IFI30, IRS2, STAT1, BID, GADD45B, RNF130, HMGB2, CCNA1, FOLR1, OSR2, PCP4, NMU, AEBP1, COL10A1, SLC31A2, GREM1, IFI27,
AQP9

Decreased expression (64):
- ALDH1A1 (aldehyde dehydrogenase 1 family member A1)
- AP2B1 (adaptor related protein complex 2 subunit beta 1)
- ARHGDIB (Rho GDP dissociation inhibitor beta)
- ATP11B (ATPase phospholipid transporting 11B (putative))
- ATP1B1 (ATPase Na+/K+ transporting subunit beta 1)
- BAX (BCL2 associated X, apoptosis regulator)
- BEX1 (brain expressed X-linked 1)
- BZW2 (basic leucine zipper and W2 domains 2)
- CCDC86 (coiled-coil domain containing 86)
- CCND1 (cyclin D1)
- CD24 (CD24 molecule)
- CXCL1 (C-X-C motif chemokine ligand 1)
- CXCL14 (C-X-C motif chemokine ligand 14)
- CXCL6 (C-X-C motif chemokine ligand 6)
- DICER1 (dicer 1, ribonuclease III)
- DNAJC12 (DnaJ heat shock protein family (Hsp40) member C12)
- DNMT3B (DNA methyltransferase 3 beta)
- EDNRB (endothelin receptor type B)
- ENOPH1 (enolase-phosphatase 1)
- EZR (ezrin)
- GEM (GTP binding protein overexpressed in skeletal muscle)
- GPRC5A (G protein-coupled receptor class C group 5 member A)
- HES1 (hes family bHLH transcription factor 1)
- HMOX1 (heme oxygenase 1)
- HOPX (HOP homeobox)
- IGFBP4 (insulin like growth factor binding protein 4)
- IL32 (interleukin 32)
- KRT23 (keratin 23)
- LAPTM4B (lysosomal protein transmembrane 4 beta)
- LMO4 (LIM domain only 4)
- MMP14 (matrix metallopeptidase 14)
- MMP7 (matrix metallopeptidase 7)
- MTF2 (metal response element binding transcription factor 2)
- MYO6 (myosin VI)
- NEBL (nebulette)
- PDE4D (phosphodiesterase 4D)
- PFKP (phosphofructokinase, platelet)
- PHKA1 (phosphorylase kinase regulatory subunit alpha 1)
- PLAC8 (placenta associated 8)
- PROM1 (prominin 1)
- RHOB (ras homolog family member B)
- RNF167 (ring finger protein 167)
- SELENOP (selenoprotein P)
- SEPTIN9 (septin 9)
- SFTPC (surfactant protein C)
- SIX1 (SIX homeobox 1)
- SLC5A6 (solute carrier family 5 member 6)
- SLC6A14 (solute carrier family 6 member 14)
- SMAP1 (small ArfGAP 1)
- STX1A (syntaxin 1A)
- TAF15 (TATA-box binding protein associated factor 15)
- TCN1 (transcobalamin 1)
- TFF1 (trefoil factor 1)
- TM4SF1 (transmembrane 4 L six family member 1)
- TNC (tenascin C)
- TNFSF10 (TNF superfamily member 10)
- TPD52 (tumor protein D52)
- TUBB2A (tubulin beta 2A class IIa)
- TUBB2B (tubulin beta 2B class IIb)
- TXNDC9 (thioredoxin domain containing 9)
- VAMP8 (vesicle associated membrane protein 8)
- VCAM1 (vascular cell adhesion molecule 1)
- YME1L1 (YME1 like 1 ATPase)
- YWHAE (tyrosine 3-monooxygenase/tryptophan 5-monooxygenase activation protein epsilon)
